# cyclophosphamide homo sapiens gpl6244 gse42913 chdir

Organism: Homo sapiens
Source: Enrichr library Drug Perturbations from GEO 2014
Set type: genes differentially expressed after treatment with a drug or compound
Resource: http://www.ncbi.nlm.nih.gov/geo/

Up-regulated or higher (43):
BRIP1, MYBL1, DTL, MND1, PCLAF, CMC2, APOBEC3A_B, CCNE2, CEP15, CHPT1, RAD54B, CDC45, KIF24, CDC6, OR3A3, BEX1, DNA2, POLQ, EXO1, ARB2BP, IFT70A, FIGNL1, ULBP2, BLM, MCM10,
DIAPH3, MTFR2, SNTN, FANCD2, CA1, DNAJC28, CCL20, DLEU2L, BRCA1, POLA2, ESCO2, SLFN13, CDCA5, RIBC2, C9orf57, ASF1B, KLRC4-KLRK1, FANCI

Down-regulated or lower (38):
ADM, ASPM, AURKA, BUB1, CALCRL, CCNB1, CCNB2, CDC20, CENPA, CENPE, CENPF, CXCR4, DEPDC1, DEPP1, DHRS2, DLGAP5, FAM99A, FLJ44896, GAS2L3, GPSM2, H1-0, H1-3, H2AC25, H2AC4, H2BC14,
H2BC7, H4C8, HMMR, KIF14, KIF18A, MKI67, NAALADL2, OR1D2, PLK1, PTTG3P, SLAMF9, SNORD116-16, TMEM47

Study: GSE42913
